Gene list: dinoprostone-6586
Species: Homo sapiens
Database: Harmonizome dataset CMAP Signatures of Differentially Expressed Genes for Small Molecules
Set type: small molecule perturbation
Association: gene-small molecule associations by differential expression of gene following small molecule perturbation
Measurement: gene expression by microarray

Increased expression (99):
ADARB1, AKAP12, AKR1C2, ALDH3B1, ANGPTL4, AP1S1, APH1A, AQP3, ARL14, BCR, BTBD7, CASP1, CASP9, CCDC85C, CD55, CDH7, CLN3, COPE, COX4I1, CREM, CRK, CSRP1, CTH, CTNS, CXCL3,
DHRS9, DMBT1, DNAJB4, EIF2S3, ENO1, EP300, EPAS1, ETS2, EXOC7, FABP4, FHL1, FSTL3, GART, GPRC5A, GUSBP3, HDGFL3, ID1, IGFBP2, IGFBP3, IL15RA, IL33R, IL6, ISG20, JUP, KIAA0930,
LRP6, LYPD3, MDC1, NCK1, NFATC3, NR3C1, OAS1, OSGEPL1, PCYT1A, PDS5A, PGAP2, PHLDA3, PLCD1, PLEKHO1, PLIN2, POLR3C, POM121, PPP3R1, PRR3, PTGES, PTGS2, PTK6, RAB29, RMND1, RNF126,
RNFT1, RTL8A, S100P, SERPINB3, SGSM2, SIGMAR1, SKI, SLC16A3, SLC35E1, SLC39A7, SLIT2, SMAD3, SMOX, SPATS2L, SRC, TBL1X, TGFB2, TNFSF15, TRIM66, TSKU, TUBGCP5, USF2, ZC3H7B, ZFP36

Decreased expression (96):
ACADSB, ADGRB2, AGPAT3, ALDH2, ALS2CL, ANKEF1, ANXA2P3, ARMCX2, ASPN, ATF7IP2, BAG3, BICC1, C3, CAPN5, CCDC25, CCN2, CCNP, CCP110, CDK18, CDKN2D, CEP112, CNTN1, CORO1A, COX6A2, CST4,
CTNNBIP1, DAPP1, DENND2D, DNAJC24, DRC11, GNG4, GPRIN2, H2AC11, H2AC14, H2AC25, HCG4, HIRIP3, HOXC5, HSPA2, KLHL29, KRT75, KRT9, LYPLA2P1, MCTP1, MINDY3, MMP13, NAV2, NDNF, NIPAL2, NME3,
NPY1R, NUP62CL, NXPH4, OGFRL1, ONECUT2, OPRPN, PAFAH1B2, PBLD, PER3, PEX26, PLCH2, PLEKHF1, PNPO, POMT1, PRICKLE3, PRPH, PRR14L, PRR16, PTX3, RNF126P1, ROM1, RPRM, RPS4Y1, RUSC2, SARS2,
SCN9A, SEC14L2, SH3TC2, SHROOM2, SLC10A2, SLC12A8, SLC38A12, SMPDL3A, SPAG16, SPATA2L, TAGLN3, TTLL7, TTN, USP19, WDR62, YJU2, ZCWPW1, ZNF324, ZNF415, ZNF552, ZNF639
